Organism: Homo sapiens
Source: Harmonizome dataset CMAP Signatures of Differentially Expressed Genes for Small Molecules
Set type: small molecule perturbation
Association: gene-small molecule associations by differential expression of gene following small molecule perturbation
Measurement: gene expression by microarray

Increased expression (97):
MYCL, KAZALD1, DSC3, DNPH1, PMS2P3, MAPK14, REST, SLC7A1, TLR3, TEX14, GPR176, SLC5A2, USP46, FLRT2, AGMAT, SPAM1, SPAG8, RAPSN, NR6A1, TGM2, ELAPOR1, AKT2, NOTCH3, UTF1, GPM6B,
SPOCK3, IL2, CDKN2A, PTGDS, CASP2, GRIK5, PTPN12, NR4A1, APBA1, DIO2, HGFAC, TRPM2, KCNS1, TNK2, COL9A3, DGKE, MICAL2, ATP2A2, CD80, AVPR1B, CEND1, SGSM3, ADAM8, HP, LTK,
BRF1, BAIAP3, RBBP9, PTK2B, TFPI, TPMT, ARTN, SOAT2, KCNAB1, FRMD4A, RAPGEF5, ST6GALNAC4, ZC2HC1C, LDLRAD4, TM4SF5, RNF5, SGK2, RPH3A, APOH, SLC43A3, TMEM63A, ERC2-IT1, DNAJC4, HS3ST2, ZNF771,
ADCY2, HOXB6, EVA1B, CYP26A1, FHL1, MNMIP1, CNGA1, TTLL4, CFHR4, CCDC71, KCNH6, TYRO3, KANK1, GLYR1, RUSC2, TGFBR2, COL6A1, STAB1, BCL11A, NPPA, ERO1B, YPEL1

Decreased expression (96):
A1CF, ACTL8, ANKZF1, AP1S1, ARVCF, ATAD5, BMP4, CACNA2D2, CAPN5, CCDC85C, CCP110, CENPO, CLIP4, CLN6, CPA4, CTDP1, CYP4F11, DBF4B, DHX35, DMTN, DNAI4, DOCK1, EFNA3, EHHADH, ELOA2,
GALNT12, GBP2, GNAZ, GNL1, GPRIN2, GTF2A1, HDAC11, HNRNPA3P1, HOXB2, IP6K2, IQSEC2, ITGA3, KCNK12, KIAA0319L, KIAA0894, KLRG1, KRT83, KRT8P12, LINC03124, LY6D, MAP1S, MICOS10P1, MST1R, NACA2, NCALD,
NPIPB15, NPY1R, OLFML2A, OR12D2, OR2B6, PADI1, PGGHG, PLD2, PLEKHG6, PODNL1, PRAMEF11, PTDSS2, RCAN3, RHBG, RNF208, RNPEPL1, RPGR, RPGRIP1L, S100A9, SAYSD1, SCUBE2, SHARPIN, SMIM14, SPRY1, STIM1,
TCP10L3, TFAP4, THRAP3, TICAM1, TIMM50, TLR5, TMA16, TMEM242, TMEM45A, TNKS2, TSGA10, UPK3B, USB1, VPS9D1, WDR33, WLS, ZKSCAN3, ZNF230, ZNF442, ZNF747, ZNF768

Gene set: capsaicin-3372
